KU-C103869
Homo sapiens, Enrichr library LINCS L1000 Chem Pert Consensus Sigs

Set type: genes differentially expressed after treatment with a drug or compound
Resource: https://maayanlab.cloud/sigcom-lincs/#/Download

Up-regulated or higher (247):
AAMDC, ABCB1, ABCB4, ABCF2, ACP6, ADA, ADAM9, ADCY3, ADGRA3, ADGRG6, ADH1C, ADO, ADRB2, AFG2B, ALG8, ANPEP, ANXA3, AP3M2, APMAP, ARAP2, ARCN1, ARG1, ARHGAP32, ARMCX2, ASAP2,
ASMTL, AURKB, AUTS2, AZGP1, B4GALT1, B4GALT5, BACH2, BCAM, BMP7, CAMK1, CAMK2N1, CAMKK2, CANT1, CAP2, CAVIN3, CCDC85B, CCDC86, CCDC88A, CCL18, CCNA2, CCR5, CCR7, CD302, CD74, CD8A,
CD96, CDC20, CDCA3, CDCA4, CDCP1, CEACAM8, CLEC2B, CLEC2D, CLIP2, CLNS1A, CNN2, CPA3, CPD, CREB1, CRYBG1, CST7, CTSG, CUX2, CX3CL1, CYP2J2, DCK, DCPS, DDX18, DDX60, DEFA4,
DNTTIP2, EFNB2, ELK3, ENOPH1, ENPP2, EPHA3, EPN2, EZH2, FABP7, FAM3C, FBLN1, FEN1, FKBP1A, FMO3, FOSL2, FOXM1, FPR3, FXYD1, GBP1, GNA13, GNAS, GNMT, GOLT1B, GPR171, GPR183,
GPX3, GPX7, GYPC, GZMA, GZMB, GZMK, HAT1, HAUS3, HBB, HLA-C, HLA-F, HNMT, HOXA11, IDO1, IFI16, IFIT1, IFNAR1, IL1R2, IMPA2, INPP4B, IRF4, ITGA6, ITGAE, JCHAIN, KCNJ15,
KCNJ16, KCTD14, KIAA0753, KRT17, LAMB3, LIMA1, LMNB2, LRRC47, LRRN3, LZTS1, MAD2L1, MAGED1, MAGED2, MANEA, MCM10, MCOLN1, MCTP1, MECOM, MET, MEX3D, MFAP2, MLF2, MORC3, MPRIP, MRPL16,
MSRB2, MT1E, MXRA5, MYO1B, NARS2, NCAPD3, NDFIP1, NELFB, NELL2, NES, NUP62, NXN, OPCML, PACSIN2, PAFAH1B1, PAK1, PCDH8, PCOLCE, PDGFC, PDZK1, PEG10, PGBD5, PJA1, PKM, PLCB1,
PLEKHJ1, PLEKHO2, PLPP3, PLXNA1, PMPCA, POLA2, POSTN, PRC1, PRF1, PRMT1, PRPF31, PRPS1, PRR5, PSTPIP2, PTN, RARRES2, RBP4, RGCC, RIPOR2, RNF128, RPIA, RPS6KA2, RRBP1, RSF1, RTN2,
RYBP, RYR3, SERPINF1, SERTAD2, SF3A2, SIX2, SLC16A2, SLC17A9, SLC25A24, SLC25A6, SLC2A10, SLC2A4RG, SLC9D1, SLIT2, SNRNP25, SNRPA1, SNRPB, SNX10, SNX7, SOSTDC1, SPATS2L, SRM, ST3GAL5, STAM, STUB1,
SUB1, SUV39H1, TACC3, TASOR2, TCN1, TFF2, TGFBR2, THAP12, THY1, TMEM185B, TMEM204, TMEM259, TOP2A, TPSAB1, TPSB2, TPX2, TRHDE, TSPAN13, UBE2L3, VPS72, XCL1, XYLT1

Down-regulated or lower (245):
MYLIP, TLR4, GPM6B, CALML5, ALDH2, TMT1A, DUSP1, CILP, MGP, RNASE2, CDH1, NTS, SERPINA1, ANKRD10, KLF5, ATP5PD, MTMR11, UQCRB, LIMS1, HMOX1, CAST, PRUNE2, TRIM29, PALMD, AMIGO2,
KRT81, R3HDM2, SEC61G, MAFB, ZDHHC11, NUPR1, DLK1, DUSP5, TNFAIP2, HLA-DMB, PDLIM3, SCD, ADD3, TCEAL9, DAPK1, KRT7, FBXW12, TIMM17B, CHI3L2, CD300A, FGG, CSTA, S100A11, JAM3, S100P,
SCG2, TMOD1, HELLS, RRAS2, NANOG, RHOB, ZNF160, HDAC7, C1S, GPATCH8, PDGFRL, IGFBP2, S100A10, CRISP3, INSIG1, RNASE6, GMPR, IRS2, ABCA8, DPYSL2, GABARAPL1, CYP51A1, TMEM255A, BASP1, FADS1,
PBLD, THBS2, PLAAT3, PPP1R3C, NFASC, CTSS, RARRES1, HMGCS1, ZFAND6, PLEKHM1, PNMA2, LAPTM4B, MMP11, IGFBP5, ERP44, CNTN1, CHIC2, LMCD1, S100A14, KRAS, CNIH4, AKR1B10, CFD, MYO6, BEX1,
CYP1B1, CRNN, SCPEP1, WASHC3, LXN, HAUS2, TBC1D8, LONP2, SLC2A3, GPX2, FXYD3, UCHL1, LMO2, SERPINA3, TUBA1A, LDLR, RRS1, PEG3, ZNF721, DHCR24, CLIC4, AKT3, KLF6, PCSK5, RAB25,
CX3CR1, ESRP1, ATF3, RRAGD, UPF3A, SQLE, CNN3, SH3YL1, DCLK1, OAT, MRPS16, NR2F6, CHMP4A, DNAJC12, TUBB6, RHCG, C2CD5, FCER1G, DDIT4, ADIRF, ACOT13, SPINT2, PIR, TCF15, JMJD6,
ECM2, FCGR2A, CD55, TSPAN8, MSMO1, ABCC5, GCNT3, GHITM, ALPK1, TCF7, EFHD1, CEACAM5, CXADR, MATN2, DVL3, FABP4, DRC9, NPEPL1, RDH11, CYCS, PI3, FOSB, UQCRH, SAT1, PCDH9,
ATP6V1D, NPY1R, QPCT, AQP3, RNF19A, MARCKS, MLF1, CYP4B1, ID4, LRRFIP1, PCSK1, LRRC37A3, SYT1, CLU, MMP7, TRIM22, RGS4, ADA2, TCIM, QPRT, LY86, TGM1, FGF13, IL15, TM4SF1,
PTGDS, TPPP3, KLF2, ADGRG2, HSPH1, MUC16, CP, WT1, TSPYL5, CYBB, HEPH, BACE2, KRT23, RTN1, RBBP4, PSIP1, CRIP1, AK4, STAR, DNAJC6, ELF3, TPD52, CST1, ATP8B1, PELI2,
ALOX5, CXCL12, RBM47, FILIP1L, SLC7A7, CHMP2A, SCUBE2, CRISPLD2, OSR2, DPYSL3, KLK6, SFRP4, CSTB, AGR2, FGL2, SLPI, FDPS, MAP7, SERINC5, FCGBP
